Set: Srf KO mouse GSE1948 sample 1157
Species: Mus musculus
Database: Enrichr library Gene Perturbations from GEO
Study: GSE1948
Set type: genes differentially expressed after knockdown, knockout, mutation or overexpression of the named gene
Resource: http://www.ncbi.nlm.nih.gov/geo/

Up-regulated or higher (317):
Eng, Ptbp3, Slc25a20, Rps4l, Igfbp6, Akr1b8, Csrp1, Ppp1r15b, Ndufs5, Eif2s1, Gm2a, Frrs1, Mrpl51, Ctsl, Nppb, Plaur, Tmod3, Slc35b1, Eeig1, Eif1, Tob1, Phlda2, Laptm5, Zfp42, Gm11847,
Akr1a1, Ssr2, Nckap1, Egr1, Senp3, Pros1, F2rl1, Glmp, Cldn4, Apoc1, Fmc1, Serinc3, Htra1, Parp1, GM19558, Napsa, Pdgfa, Alas1, Gpd2, Sp3, Hbegf, Hsd17b11, Ckap4, Eif4e2, Chuk,
Erdr1x, Gh, Prnp, Sparc, Vcl, Perp, Timm13, Nr0b1, Ccnb2, Adprh, Sun2, Thrsp, Cox6b2, Ube2l3, Usp4, Sun1, Arhgdib, Mdh2, Rpl21, Actr10, Cox6c, Sox2, Pabpc1, Prpf8, Ndufa8,
Noct, Anxa1, Slc12a2, Slc6a8, Sem1, Kpnb1, Smad7, LOC674800, Nid2, Rpl3, Folr1, Psma3, Ppp2r5a, Grn, Ei24, Basp1, Ubc, Ctsa, Rpl7, Krt17, Gadd45a, Hck, Rbpj, Cd74, Mras,
Kif22, Eif2s2, Mfge8, Sp1, Hif1a, Rbx1, Pgk1, Cstb, Jade1, Smc4, Acp6, Hspa5, Tagln, Srsf5, Scd2, Pcolce, Rab9, Col4a1, Slc4a7, Nop56, Rad21, Pla2g7, Herc4, Gstp1, Tmem131,
Atox1, Pkp4, Atf1, H2bc4, Ipo5, Higd2a, Rps15a, Actc1, Glud1, Cmtm7, Cystm1, Hk1, Rac1, Plxna3, Ptms, Akap12, Klf4, Ndufb5, Uqcrb, Isg15, Mrps26, G3bp2, Ndufs1, Cyc1, Mrpl4,
Atp6v1d, Actr2, Crct1, Ago2, Psmd4, Zmat3, Gm6570, Utf1, Mrps14, Ndufb8, Fcf1, Ppm1a, Itpa, Ubl3, Dynlt1a, Ahcyl1, Acta1, Pak1ip1, Slc7a7, Gpi1, Slc44a1, Ltbp4, Tuft1, Pip5k1a, Slc25a39,
Sema4b, Esd, S100a6, Elovl6, Ndufb9, Socs2, Slc39a4, Ncoa4-ps, Tbx3, Tmem37, Arpc2, Rnf181, Morf4l1, Cxxc1, Egr2, LOC67527, Efna3, Pnp, Trap1a, Marchf6, Sfn, Cavin1, Zfp706, Ctsb, Sct,
H3c11, Prkar1a, Asns, Csnk1a1, Fkbp2, Hikeshi, Txnrd1, Tex19.1, Ptma, Sptlc2, Sqle, Btg2, Golm1, Cdkn1c, Slc20a1, Psmc6, Ptp4a2, Zfp982, Rpl39l, Ppic, Cyba, Tbrg1, Tm9sf2, F3, Fdft1,
Cdk2ap2, Ywhaz, Timp1, Atp6v0c, Fscn1, Bmp4, H1f0, Etv4, Ctnna1, Rnf149, Clic4, Siah1b, Mkrn1, Arih2, Acaa2, Zmiz2, Hspa4, Spp1, Hmgcs1, Rpl22l1, M6pr-ps, Psmb2, Zic3, Cox6a1, Eif4a2,
Tfcp2l1, H2ax, Dppa2, Gm3724, Krt19, Tmed10, Usp48, Ndufv1, Kpna2, Ndfip1, Jarid2, H3f3b, Fermt2, Fth1, Cd9, F2r, Cnn1, Chtop, Klf9, Atg2a, Klf5, Rnf7, Eed, Kdm3a, Rbbp7,
Gnai3, Dusp2, Nrap, Cox5b, Etfa, Ass1, Atp1b3, Tpp1, Ect2, Epn1, Srp14, Psmc2, Calm1, Elovl5, Polr2f, Ap3b1, B2m, Mpdu1, Mtf2, Kdelr3, Itga6, Qars1, Plk2, Emp1, D7Ertd143e,
Hdac6, Rsrp1, Dpm1, Sqstm1, Calu, Vamp8, Zfp36l1, Gja1, Commd6, Sdhb, Upp1, Nherf1, Cd81, Max, Sec61g, Marchf5, Id2

Down-regulated or lower (283):
Aars1, Abce1, Abcf1, Acta2, Actb, Actg1, Actg2, Actr3, Adh5, Ahcy, Ankrd10, Apoe, Arhgdia, Arl2bp, Atp5f1c, Atp5mj, Atp6v0d1, Bax, Bdnf, Bex4, Bzw2, Cacybp, Capn2, Casp3, Cct3,
Cct4, Cd151, Cd24a, Cdc20, Cdc37, Cdc42se2, Cdca4, Cdk4, Cdt1, Cfdp1, Chchd10, Clmb, Clns1a, Clpp, Cnbp, Cnot1, Cnpy2, Cog6, Cops6, Cox7b, Cox7c, Cpne3, Csrp2, Ctps1, Dctpp1,
Ddah2, Ddb1, Ddx21, Dhodh, Dmtn, Dnajc8, Dppa4, Dpy30, Dscaml1, Dstn, Dtymk, Dync1h1, Eef1a1, Eef2, Eif1ax, Eif2s3y, Eif3d, Eif3k, Eif4ebp1, Emc8, Emd, Exosc7, F11r, Fbxo15, Fgf4,
Fh1, Fkbp4, Fkbp8, Fn1, Fnta, Gar1, Gars1, Gart, Gldc, Gm10221, Gm10845, Gm15772, Gm7426, Gpn1, Gpx4, Grk6, Gsta4, Gstt2, Gtf2f2, H19, H2ac6, Hat1, Hdgf, Hint1, Hmgb2,
Hmgb3, Hmgn1, Hnrnpm, Hsp90ab1, Iars1, Ier2, Igf2bp1, Itgb1, Itm2b, Krt18, Krt8, Laptm4b, Lefty1, Lgals1, Lima1, Lsm4, Mad2l1, Mapk3, Marcksl1, Mars1, Mcm2, Mcm5, Mest, Mrpl15, Mrpl18,
Mrpl24, Mrpl40, Mrps18b, Msh2, Mt1, Mt2, Mthfd2, Myh3, Myl12a, Myl12b, Nae1, Nap1l1, Ndufa7, Ndufb7, Nedd8, Nhp2, Nisch, Nop10, Nt5dc2, Nucleolin, Nudt21, Nup54, Nup93, Nutf2, Oaz1-ps,
Orc6, Otud4, Pabpn1, Pald1, Pcna, Pdha1, Peg3, Pfdn6, Pfn1, Pgls, Phb2, Phc1, Phgdh, Phldb2, Pim1, Pim3, Pkm, Plp2, Pmm1, Polr2h, Ppid, Ppp2r1a, Ppp2r5c, Prdx1, Prdx4,
Prdx6, Prdx6b, Prmt1, Psat1, Psma4, Psmd7, Pspc1, Ptges3, Lars1, Pmp22, Qdpr, Rab8a, Rabac1, Rack1, Raly, Rbm3, Rbpms, Rnf10, Rnps1, Rpl13, Rpl13a, Rpl19, Rpl27a-ps4, Rpl28, Rpl34,
Rpl36, Rpl37a, Rpl41, Rpl5, Rpl6, Rplp1, Rps10, Rps16-ps2, Rps18-ps6, Rps19, Rps2, Rps23, Rps26, Rps28, Rps3, Rps3a1, Rps6, Rpsa-ps10, Sars1, Sdhd, Selenoh, Serpinh1, Set, Sf3a2, Sgip1,
Shkbp1, Sinhcaf, Siva1, Slc25a4, Slc29a1, Slc3a2, Slc7a5, Snrp1c-ps2, Snrpd2, Snrpg, Snu13, Sod1, Sox11, Sprr1b, Srsf2, Ssu72, Stmn1, Sugt1, Sumo3, Swi5, Syce2, Taf10, Tfdp1, Timm23, Tk1,
Tkt, Tmem160, Tmsb10, Tmsb4x, Tnpo2, Tpm4, Tpt1, Trh, Trim27, Trim28, Trir, Tsc22d1, Tsen34, Tspan4, Tuba1a, Tuba1b, Tuba1c, Tubb5, U2af1, U2af2, Ubb, Ubr7, Uhrf1, Uqcrh, Usp10,
Utp4, Vars1, Vps29, Vps35, Wls, Xpo7, Ybx1, Ybx3
